Organism: Homo sapiens
Source: CM4AI KOLF21J CRISPRi Gene Perturbation Atlas, Harmonizome

Up-regulated genes (278):
ACBD5 ACOT11 ADAM11 ADGRB2 ADM5 AGAP5 AHSG ALDH1A3 ALPK1 ANAPC2 ANKRD22 ANKRD37 APOBEC2 ARHGAP20 ARHGDIG ARHGEF10 ARSI ASB14 ATP23 ATP2C1 ATP6V0E2 AURKC AZIN2 BCAN BDKRB2
BLVRB BPIFC BTLA BTN3A2 C22orf15 C2orf80 C9orf152 CAD CALB1 CAMK1G CAPN13 CCDC184 CCDC191 CCNI CD5 CDNF CELF3 CHI3L1 CHRM4 CHST1 CLASP1 CLCNKB CLDN15 CLIP4 CNTLN
COL6A6 COX7A1 CPB1 CRHBP CSPG4 CXCL3 CYP2C18 CYP2J2 CYP46A1 CYSRT1 DCLK3 DEGS2 DHRS1 DHX40 DNAAF19 DNAAF5 DORIP1 DPH1 DRC10 DSPP DYNC2I1 DYRK1A EEF1A1 EFCAB6 EFHB
EIF3I EMCN ESR1 F12 FABP6 FAM107B FAM151A FAM181B FAM209A FCER1G FGF7 FKBP10 FKBP2 FKBP9 FLRT3 FOXN4 FRMD1 FSBP FYB2 GAL3ST4 GALNT9 GALNTL6 GARIN1A GARS1 GGTA1
GJB2 GLI2 GLIS3 GNAS GOLGA8O GPR179 GPX2 GTF2A1L H1-1 HES2 HNF1A HSPA1L HYKK IDUA IFIH1 IGFBP7 IGFL4 IGSF10 IGSF23 IL16 IL18BP IL23A ITGA8 KCNB1 KCNE2
KCNH4 KCNJ12 KCNK7 KLHDC8A LBHD1 LBHD2 LIX1L LRRC43 LTBP2 LYPD3 MAB21L1 MAB21L4 MAPK13 MAPK15 MOCS1 MOCS3 MRLN MROH6 MST1 MTHFD2 MTPN MTTP MUC19 MUC20 MUC3A
MYO1A MYT1L MZB1 NACA2 NAMPT NANOGP8 NCR1 NDNF NDUFA3 NECTIN4 NELL1 NGB NOS3 NPIPA5 NPIPA7 NPNT NR1I2 NUDCD2 NXPH3 OLFML1 OPRL1 OR10A2 OR2A7 OR2AJ1 OR9Q1
OTOA OVCH1 OXTR P2RY11 PACRG PAH PANK4 PARP15 PATL2 PCDHGB2 PFKFB1 PHF20 PHOX2A PIKFYVE PKD2L2 PKN1 PLD6 PMF1 PMP22 PPEF2 PPP1R3E PRB3 PRKG1 PROKR2 PROZ
PRR15L PRRT1 PRSS21 PSPN PTPRH PTPRN PTPRQ PUM2 PWWP3B PXYLP1 RABGGTA RAG2 RASSF9 RBM43 RGL4 RNASE1 RNF112 RPLP1 RPS20 SAMD9 SARS1 SAXO5 SDHA SEC14L4 SEPTIN10
SHISAL1 SHOX SHPRH SHROOM1 SLC25A14 SLC2A7 SLC2A9 SLC38A8 SLC7A14 SMIM31 SPACDR SPAG4 SPATA12 SPMIP9 SPSB4 SRRM5 ST6GALNAC3 STX4 SYNM SYNPO2L SYT10 TAFA1 TBX20 TCP11L2 TDRD7
TEX29 TFF3 TIMM10 TLE6 TM2D1 TMEM176A TMEM187 TMEM225B TNFRSF18 TNFRSF1A TPM4 TRIM38 TRPC7 UNC93A USP50 XKR3 XKR6 YOD1 ZC3H11B ZFP3 ZMAT1 ZNF133 ZNF165 ZNF497 ZNF641
ZNF652 ZNF784 ZPBP

Silenced gene: ATP5MG
